Organism: Homo sapiens
Source: DSigDB
Evidence: expression signature from Connectivity Map microarrays

Down in HL60 cells (8):
MATK, SNORD14C, MRPS12, SNORD14D, PSAT1, ENO1, STIP1, HSPA8

Up in HL60 cells (10):
ARHGEF40, FTH1, FTH1P5, ID2, IL10RA, PLSCR1, SAMSN1, SAT1, SDC2, STAG2

Down in PC3 cells (153):
API5, MTCL2, KDM5B, EEF1E1, EIF5B, IL33R, GPR107, RPAIN, MRPS18A, DNAJC6, SAXO6, SKI, NUDT4, MAP7, ZNF264, RAB2A, MTMR9, UTP18, FOXC1, TCF3, KIAA0485, GPRASP1, FNIP1, LOC100996724, ZNF112,
EEF1AKMT3, MYCBP, CPD, EFNA5, RNASEH2B, LIMK2, ID2B, ID2, SIDT2, ZNF200, ERI2, MED13L, TMCC2, C3orf52, NIPBL, ENO1, HTT, CEP43, NUCKS1, CENPF, ERLIN2, MSRB2, C1QTNF3, C1QTNF3-AMACR, SETD4,
DLC1, VCAN, ELOVL6, ABCC10, NEBL, XK, MSRA, FGFR2, NSUN3, YLPM1, ACOX3, ARAP2, PICALM, LOC100996761, CEP76, PPFIBP1, REV3L, TMCO6, DSE, RHEB, EPS15L1, BICD2, VAMP1, DRC9, ATXN1,
DPY19L2P2, RAPGEF6, EFNB3, RPL31, SP140L, RGL1, CEP68, ANKRD12, NACA, TRAPPC10, SLC25A14, USP46, VDAC3, ABI1, SRSF11, TWF1, IFI44, EXPH5, CHTOP, ANOS1, S100PBP, ASMTL, SNX24, PDE4DIP, EEF1D,
ZNF134, NFAT5, SPOUT1, ZNF432, MID1, HDGFL3, PRRC2C, ARMC8, CXCL12, EOGT, GJA9-MYCBP, RC3H2, SCAMP1, ZBTB24, SLC25A17, MID2, CEP350, QKI, AMACR, ZNF696, DPYSL3, EFEMP1, TRMT2B, SATB2, STX2,
GRSF1, IK, AHI1, HYMAI, PGK1, DMAC2L, ITPR2, FAM13B, MBD5, DHX29, PTER, DHRS2, HOXA1, POLQ, CACFD1, TACC2, PHACTR2, KDM7A, SSX2IP, MRPS12, COPS8, TRIM68, DNA2, ETNK1, TRIM66,
EML1, KAT2B, DND1

Up in PC3 cells (224):
MAPRE3 FAM149A CALR CYSLTR1 NCR1 RASA3 CAVIN3 PMS2P4 FEZF2 ZC3H7B ENPEP CHI3L1 NLGN1 LZTS1 CFTR SPRR1A TSSK2 NRXN3 FCGR2B MIR622 LIN7A DDX11 KCNJ9 CACNA1G MAF
NRG1 RPL23AP22 DSPP FGFR2 TSPY1 CHI3L2 RTP4 XYLB ORM2 MYH4 PKD2L2 BCL2L1 FGF8 FRMD4B DLGAP1 TIMM17A CLIC1P1 HMGB1P17 PDE3B RBBP4P4 TLX2 DUX1 MUC5AC YWHAE SOX2
CYAT1 APOB CEACAM7 PSMD5 APOH ABO PDE7B FLJ21369 VNN1 TNP2 ANKRD53 RAB5C ITGAL SPATA31A6 UTP14A MRE11 CYP4F2 MAP1A PAX8 LILRB2 MFAP5 LOC100996761 KCNN3 NAG18 HPR
ADAM28 ALPP PTGER3 MDM2 TFAP2A KCNQ4 ORM1 PEA15 ABCC6 SLC6A1 KCNQ1OT1 LPAL2 CYP4F3 PTPN7 SPATA31A1 SPRR2B IL4I1 TLE4 MLLT10P1 SIGLEC8 PXN ADCY8 MAZ LOC100996724 F7
DKKL1 GRIA3 TNNT2 TF KRT14 PRB1 ZNF550 SPANXC ABAT RAB11B ERG28 COL6A1 ZNF407 SPATA31A7 SPANXD COL14A1 DMP1 AFF3 IL1RN SEPTIN5 EMX1 BFSP1 HOXD12 RBPMS CNOT3
FYB1 IL3 SERPINA1 LOC653513 SMR3B MUC5B IGLC1 SPATA1 AZGP1 IGLV1-44 ZNF440 ETV2 AAK1 PDE4DIP ZNF460 IL17B ATP6AP2 SPAG8 LIMD1 EBF2 SLC11A1 KMT2D DUX3 CKM TMPRSS4
LOC57399 NHERF2 KCNK13 PHF2 CD1D GABRA3 LILRB5 PABPC1P1 EPHB1 ARHGDIA PBOV1 E2F2 SIX3 HPD GP1BB PHLPP1 DUX5 GP2 S100A8 SPATA31A3 BMP8A NMUR1 NEUROG2 CSHL1 SSX1
NUP62 VDAC1 LY9 CCL5 PBRM1 POLR2A KCNB2 SP3P BTF3P11 CASS4 TSR3 TTLL1 NRP2 TRO HMGA1 TACR1 KYNU PHLDA1 RAB27B PTPRB SUPT20H ZNF81 SPATA31A5 TSPY8 ADAMTS2
MAB21L2 HAB1 FLT3LG NHLH2 MAGI2 GRM8 LILRB4 PDE4D TFAP2B SMARCE1P2 TSPY10 TSPY3 ZPR1P1 TJP3 ERBB2 SEPT5-GP1BB BTN3A3 TRDV3 COL4A3 CALY TSPY4 VENTXP1 LAMA4 CC2D1A

Compound: tolazoline
